Set: pioglitazone rattus norvegicus gpl341 adipose gds3850 chdir
Species: Rattus norvegicus
Database: Enrichr library Drug Perturbations from GEO 2014
Study: GDS3850
Set type: genes differentially expressed after treatment with a drug or compound
Resource: http://www.ncbi.nlm.nih.gov/geo/

Up-regulated or higher (179):
1390116_AT, AA892765, Abcg1, Acaa2, Acaca, Acadl, Acadsb, Acat1, Acly, Aco1, Aco2, Acox1, Acsl1, Actb, Adig, Agpat2, AI008646, AI011738, AI176126, AI235528, AI599365, Aldh9a1, Aldoa, Angptl4, Aqp7,
Aspn, Atp1a2, Atp5f1a, Atp5f1b, Atp5f1c, Atp5f1d, Atp5mc3, Atp5mk, Atp5pb, Atp6v0e1, B2m, BG378238, BG666882, BI278590, BI282860, BI295776, BM387112, Bnip3, Grcc10, Ca3, Ca5b, Cat, Cav1, Ccdc3, Cd164,
Cd36, Cdo1, Cfd, Chchd10, Chchd2, Cidea, Clmp, Cmbl, Coa5, Col1a1, Col1a2, Col3a1, Col4a1, Col4a2, Col5a3, Cox4i1, Cox6a1, Cox7a2, Cox7b, Cox8a, Coxfa4, Cpt1b, Cs, Ctsd, Cyc1,
Cycs, Cyp2b2, Cyp4b1, Dbi, Decr1, Dgat1, Dld, Eci2, Elovl5, Etfa, Etfb, Fabp4, Fasn, Fdps, Fgfrl1, G6pd, Gapdh, Glul, Gm2a, Gng5, Gpd1, Gpi, Gpt, Hadhb, Hba-a2,
Hmgcs1, Hsd17b12, Hspd1, Hspe1, Idh3b, Ifi27, Ifi27l2a, Igfbp6, Insig1, Ldha, Ldhb, LOC100360507, LOC100363662, LOC257642, LOC683884, Uqcr10, Cox6b1, C1h19orf12, Lpcat3, Mdh1, Mdh2, Me1, Mgll, Mgst1, Mpc1,
mt-Co1, mt-Nd1, mt-Nd2, Mtarc1, Ndufa1, Ndufa3, Ndufb3, Ndufb9, Ndufv1, Nudt7, Ogdh, Pc, Pdha1, Pdhb, Pdk4, Pgam1, Phyh, Pla2g15, Plin4, Pnpla2, Podn, Postn, Ppia, Prdx1, FAM213A,
Psat1, Ran, Rbp4, Rbp7, Rdh11, Retsat, Rtn3, S100a11, Sdha, Sdhc, Sdhd, Slc25a1, Slc25a10, Slc25a5, Sod1, Thrsp, Tkt, Tmbim6, Tspo, Ugp2, Uqcrc1, Uqcrc2, Uqcrfs1, Uqcrh, Vdac2,
Vegfb, Vim, Ywhab, Zwint
